# DICER1_KO_GDS4504_586_mouse_bone marrow granulocyte-macrophage progenitors

Organism: Mus musculus (genes given as human orthologs)
Source: Harmonizome dataset GEO Signatures of Differentially Expressed Genes for Gene Perturbations
Set type: gene perturbation
Association: gene-gene associations by differential expression of gene A following perturbation of gene B
Measurement: gene expression by microarray

Increased expression (229):
ACAA2, ACP7, ACTL10, ADAMTS10, ADGRF4, ADGRG5, ADRA1A, AK7, AKAP1, AKAP8, AMBP, AMOT, AMY2A, ANO6, ARHGEF12, ASAP3, ASB16, ATF1, ATG3, ATP2A1, ATRX, B3GALNT1, BHLHE22, BHLHE40, BROX,
CALHM4, CAMKV, CAPNS1, CBX5, CCDC117, CCNA1, CD14, CD8B, CDH8, CDKN1A, CEP70, CFAP70, CKAP4, CLEC11A, CLHC1, CLPTM1L, CLPX, CLTC, CNOT12, COQ4, CPE, CSRNP1, CST11, CST6, CTBP2,
CTTN, CYCS, CYP11B2, CYP2C9, DDAH2, DECR2, DHRS3, DHX29, DPP8, DYDC1, EDC3, EMX2, ENTPD1, ETV2, EVC, F3, FAM53C, FKBP9, FLT1, FSCN3, FZD4, GABRQ, GJB2, GJD2, GLIPR1L2,
GPHA2, GPR33, GPX8, GRHL2, GRPEL2, HAUS3, HDAC9, HEPH, HMGB2, HOXA2, HOXA9, HOXC9, HPDL, HTRA4, IGF2BP3, IL11, IL1RAPL2, IL9, INPP4B, INTS8, IQCH, ITSN2, KCNH7, KCNV2, KIDINS220,
KLHDC1, KLRG2, KRT72, KRT83, LAMA4, LCA5, LGI2, LOC101929469, LOC389895, LRG1, LRP11, LRRC24, LYG2, MAOA, MAP1S, MAPRE3, MARVELD3, MAT2B, MFSD6L, MGAT4C, MPDZ, MPP7, MRGPRE, MRPS35, MTARC2,
MTMR1, MYL6B, NAALADL1, NDRG2, NDUFB4, NDUFV3, NNAT, NSF, NUPR1, OCRL, OLR1, OTOR, OTX2, P2RX4, PARVB, PCDH8, PDGFRL, PGAP1, PGK2, PHF20, PHLDA2, PIP4P2, PKIA, PNRC1, PPM1B,
PPP1R1C, PRND, PROKR1, PRR14, PTGR3, PTH2R, PTPN22, QSOX2, RBBP5, RECK, RHOH, RIPPLY2, RLN1, RNF26, RP1L1, RPS20, RRAGD, RSPH1, RSPH6A, RTN4IP1, S100PBP, SAMD14, SCTR, SELENOV, SELP,
SERPINA7, SFMBT2, SKA2, SLC13A5, SLC29A2, SLC33A1, SLC4A1, SLC6A3, SLC7A3, SLITRK5, SOWAHA, SPMAP2, SPZ1, SRPK2, ST6GALNAC2, ST8SIA6, STMN2, SULT1E1, TAF6, TBX3, TCERG1, TDG, TEX38, TIA1, TIAL1,
TIMM23, TINAGL1, TPP2, TPTE2, TRAM1L1, TRIM59, TRPA1, TUBB4A, TXNDC16, TYW2, UBAP2, UMOD, USPL1, UTP18, UVRAG, VGLL1, VSIG4, VSTM5, WBP11, WDR43, WDR86, WFDC5, XIAP, ZBTB48, ZC3H12D,
ZNF235, ZNF426, ZNF446, ZNF595

Decreased expression (241):
ABHD17C, ABI2, ABLIM3, AHRR, AHSG, AKNAD1, ALX1, ANGPTL3, ANKRD54, APBB3, ATF3, ATP5PB, ATP8A1, AUH, BCAT2, BEX4, BMP2, BOK, BTBD17, BTBD2, BTF3L4, BTRC, C1QBP, C9, CABP2,
CACNA1E, CATSPERZ, CCDC17, CCIN, CCL22, CCN2, CD99L2, CDH11, CDH18, CDIP1, CEP250, CEP78, CHP2, CISH, CLCA2, CLDN18, CLEC4C, CLIP2, CLN8, CNTN3, COQ8A, CPM, CPNE7, CPXM1, CRACR2B,
CRELD1, CRISP1, CXCR3, CYB561D1, CYP4A22, DLX6, DNAH12, DNAJC5, DRC10, DUSP26, DYSF, EEIG1, EFS, EML6, ENOPH1, EPHX4, EPYC, EXOC6, F13B, FAM217A, FAM229B, FBXW11, FGF20, FGF21, FN3KRP,
FOXJ1, FRMPD2, FSTL1, FUZ, FXYD7, G6PC1, GAL3ST2, GAPDHS, GJC2, GLRB, GLRX3, GPATCH8, GPR6, GSG1, GSTA5, H3C3, HAAO, HAO1, HDDC3, HECW2, HEY2, HLA-DMB, HLA-DQA1, HMX1, HMX2,
HNRNPH3, HRH4, HSD17B7, HSD3B1, HTRA2, IL36A, IL4, IQUB, IYD, JOSD2, JUN, KCNA3, KCNQ1, KDSR, KHDRBS1, KRT26, KRT35, KRT39, LAMB3, LARP7, LMAN1L, LRBA, LRP2, LRRC8D, LRTM2,
LUZP2, MAL2, MAP1LC3A, MARCHF7, MAT2A, MIA2, MICU3, MKRN3, MMP2, MORC4, MRS2, MUC2, MYO10, N4BP1, NCAPD3, NCMAP, NEB, NECAB1, NELL1, NFKB1, NHSL2, OFD1, OR52N4, OVOL2, PA2G4,
PAICS, PAK2, PBLD, PCBP1, PCDHA12, PDCD4, PDK4, PEDS1, PIP4K2A, PLA2G12A, PLRG1, PNOC, POGLUT1, POU4F3, PPIL6, PPP2R2A, PPP2R2B, PRKAG3, PRKD1, PUM1, QPCT, RAPSN, RBMX, RCOR1, REPIN1,
RFFL, RFTN1, RGN, RNF168, RNF182, RPP21, RPP25, RPUSD3, RRAD, RUVBL1, S100A5, SCN4B, SDR39U1, SEH1L, SEMA3B, SHPK, SHTN1, SLC22A23, SLC25A5, SLC28A3, SLC6A20, SMARCA1, SMC3, SNX20, SOX30,
STAC3, STXBP5L, SULT2B1, SYT13, SYTL1, TBX2, TCEAL7, TCHHL1, THADA, TLK2, TM6SF2, TMEFF2, TMEM130, TMEM171, TMEM184A, TMEM89, TMIGD1, TMPRSS11F, TNKS2, TPBG, TPRG1L, TREM1, TRIB1, TRMT112, TSEN34,
TSNAXIP1, TSSK6, TTC12, TTC36, TWIST1, UBALD1, VEGFA, VEZT, ZBTB24, ZFP42, ZFTRAF1, ZIK1, ZNF354A, ZNF428, ZNF454, ZNF575

Study: GDS4504
Link: http://www.ncbi.nlm.nih.gov/geo/query/acc.cgi?acc=GDS4504
